BMP5
Homo sapiens, Harmonizome dataset LINCS L1000 CMAP CRISPR Knockout Consensus Signatures

bone morphogenetic protein 5. This gene encodes a member of the bone morphogenetic protein family which is part of the transforming growth factor-beta superfamily. The superfamily includes large families of growth and differentiation factors. Bone morphogenetic proteins were originally identified by an ability of demineralized bone extract to induce endochondral osteogenesis in vivo in an extraskeletal site. These proteins are synthesized as prepropeptides, cleaved, and then processed into dimeric proteins. This protein may act as an important signaling molecule within the trabecular meshwork and optic nerve head, and may play a potential role in glaucoma pathogenesis. This gene is differentially regulated during the formation of various tumors. [provided by RefSeq, Jul 2008] (NCBI Entrez Gene Database, 653)

Link: https://ncbi.nlm.nih.gov/gene/653
Set type: gene perturbation
Association: gene-gene associations by differential expression of gene A following perturbation of gene B
Measurement: gene expression by L1000 assay

Increased expression (249):
PEG3, DLK1, HSPB1, ALDH1A1, SYT1, GREB1, SERPINF1, CHGB, PRAME, C1orf115, IGFBP5, GRIA2, A2M, TBX3, GNAS, MAF, KCNJ16, FXR1, EMX2, TUBB2A, FAXDC2, SVIL, PRKCA, ROBO1, NAV2,
PGAP3, MYL6B, MPPED2, AGR2, WFDC1, TCN1, DHTKD1, DEFA5, S100P, SORBS1, CXCL1, MT1X, RCAN1, FGF13, TGM2, MXRA7, DES, KDM5A, ARG2, ABAT, ANK2, CARMIL1, IL6R, ARHGAP6, MAN1C1,
MT1F, CCL20, CADPS2, PCSK1, OLFM1, MT1G, CHN2, CLCA1, NR2F2, SYNE1, NEFH, MAOA, KDM3A, PBX1, MERTK, RGS5, PDE8B, LPAR6, SORBS2, PCCA, NELL2, ZNF589, ST3GAL5, TSPAN7, FIS1,
DST, MAP2K6, ZMYND8, ATXN1, MAMLD1, CHKB, SAT1, AFF1, ABCG2, ALDH6A1, TBC1D4, FOSL2, JARID2, ABCB1, PLIN2, PTPN4, GYG1, CAPN3, CXCL5, CDH2, CCND1, FKBP11, MYH11, PARM1, RRAGD,
GOLGA8A, ASRGL1, TNIK, PRKACB, ZBTB16, MAGEA3, TNC, DEFA6, RNASET2, SNAP25, PCOLCE2, AKAP12, INSR, IRS2, MT1HL1, MT1H, CSGALNACT1, COG7, PLP1, PPP1R9A, FCGBP, NCOA1, PCLO, ASXL2, EIF4B,
RNF144A, EGR3, GAD1, LRRN3, NCAM1, ALDH1A2, MMP12, HMBOX1, CD3D, SLC47A1, APOC2, NOP53, AARS1, LRP4, GRB14, NES, PABPC4, QPRT, TSPYL5, CHD7, PAGE4, MAGEA12, PLPP3, GPM6B, TENT5C,
MYT1L, BASP1, TXNL4B, RPRD2, DIRAS3, POLR1D, BAMBI, CS, ITM2C, RPS6KA2, ABCA5, DIO2, GPRASP1, AKT3, MT1E, MAST4, SAMD4A, NME5, IQCK, NLGN1, GPRC5B, PHKG2, SERPINB6, TARP, ANPEP,
PRG2, SPINK4, CXCL6, FABP1, GNA14, TBC1D16, AKAP7, SUCLG2, POLR2A, MAST2, CTNNA2, MYO5A, MED22, PLTP, CNR1, EFHC1, CEACAM1, CNOT4, GRB7, PADI2, RBL2, PRUNE2, GALNT11, LIPT1, CPA3,
WIF1, IL17RB, ATP5MC2, BIN1, PLEKHA5, MDC1, FAM169A, GMPR, TCIM, PFDN5, SLC18A1, FBXO11, SGCG, PTCH1, LDB3, ABHD2, DACH1, FOSB, DTNA, HDAC4, ADAM22, UGP2, COL21A1, ACE2, PAK1,
SELE, EDN3, RASSF2, APOD, CAPN6, NID1, ZC3H4, ELOVL2, ATP1B2, CALB1, ECI2, TCEAL2, NRCAM, REG3A, CNN1, IGF1, ERBB2, FYCO1, PTPRN2, BCR, PLSCR4, SF3A2, SEZ6L2, STOM

Decreased expression (250):
ADO, DNAJA3, CA2, FABP4, CHI3L1, CASP2, CHIC2, HOPX, THBS2, RAB25, EGR2, CHAC1, FOXD1, SLPI, S100A8, INHBA, TMEM165, SSBP2, SLC38A1, KLK5, CYB5A, LCP1, PLAAT3, SOX9, CXCL10,
PTGS2, PLEKHM1, TMEM70, TAGLN2, CRCT1, CST6, CD55, CD40, KRT16, PCNA, LY6E, MYRF, HSD17B2, SRD5A1, NXN, SERPINB5, KRT17, PRSS3, NVL, KLK7, KLK10, RAB5IF, PGRMC2, S100A9, NMU,
COL10A1, TMPRSS4, HACD3, LDOC1, SHB, DHRS2, FGFR1, KLK11, TFF2, MALL, TNFRSF12A, E2F5, MRPS30, IMPA2, KRT14, PPA1, ANXA10, KLK6, G0S2, MCL1, PXDN, METRN, DEFB1, TMEM259, OSBPL3,
NUDT9, CREB1, COXFA4L2, CSTA, PAPSS1, CNIH4, HNRNPL, RAB9A, ARNT2, SPINK1, PPL, PCSK6, SERPINB2, PHTF2, PEA15, ORC1, CA12, TUBA4A, GUSBP3, ANXA3, CRYZ, COMP, MYBL1, TSPAN13, CTSD,
RAB1A, TGM1, TFRC, CRIP2, PLBD1, FAM120A, ITGBL1, PPP1R3C, GAS1, SLC31A2, PPP2CA, KRT23, CILP, CX3CR1, NCF2, JCHAIN, SPIN1, MTRR, EPHA2, EXT1, S100A2, SCARB2, NRBF2, GSTP1, TAGLN,
SDC1, MOB4, DCTN6, TMEM230, CLEC2B, TENT4A, GNAO1, HMOX2, SELENOT, CLIC5, CALR, CRK, U2AF1, CRABP2, HS2ST1, LMNB1, PLPP2, PRDX6, SOWAHC, TRIM16, EREG, SLC12A8, PTS, HNRNPA0, SPRR1A,
PTPN13, HSPA13, SFTPC, SPINT1, PPID, IGLL1, PIEZO2, RAPGEF5, NXT1, BAX, IGF2BP3, CALML5, EFEMP1, EIF2S3, SLC75A1, FCN3, NREP, PROM1, CHMP5, CXCL11, CASP8, CYRIB, TUFT1, TSPAN8, AK2,
COMMD3, HLA-DQB2, DCK, LRRC15, LIMA1, KRT6B, SPINK2, PLCXD1, MPC2, ANOS1, TAF9, SFTPD, MYL12A, SLBP, EZR, HMOX1, LYPLA1, GPAA1, TPD52, FABP5, CSK, MSMO1, KRT7, SMYD3, PSCA,
DUSP11, APOBEC3A, INSIG1, SLC6A3, OLFML2A, MRPS12, POLR2K, EIF5A, NXT2, ARPC5L, CHST15, NDUFB6, FDPS, ITGA6, ARPP19, PERP, CYBB, PTER, CYB5R2, ERBB3, RHOD, RCHY1, STIP1, PDCD6, DKK1,
RGS13, LRRC1, EOLA2, FADD, KCTD12, PXMP2, CITED2, PPIC, ERCC4, OBI1, PSMA3, PLA2G1B, PRDX1, NPEPL1, PGC, FN1, SAR1B, LIMCH1, CALML3, HTR3A, LOXL2, WDR41, UBA2, IRAG2, DDX3X
